dexamethasone rattus norvegicus gpl85 gse6216 chdir
Rattus norvegicus, Enrichr library Drug Perturbations from GEO 2014

Study: GSE6216
Set type: genes differentially expressed after treatment with a drug or compound
Resource: http://www.ncbi.nlm.nih.gov/geo/

Up-regulated or higher (81):
Acaa1b Acsm2 Actb Akr7a2 Akr7a3 Aldh7a1 Aldoa Aldob Alpl Apoe App Atp1a1 Atp1b1 Atp6v0c Ca4 Calb1 Cdh16 Ckb Comt Cox5b CRA Cryab Ctsl Cubn Cyp2d5
Cyp4a3 Cyp4a8 Dbp Dnase1 Eci1 Egr1 Eno1 Errfi1 Ezr Fbp1 Fth1 Ftl1 Gapdh Gclc Gclm Ggt1 Glul Gstp1 H1f0 Hsp90ab1 Hspa8 Idh1 Idh2 Itm2b Kap
Kcnj1 Ldhb LOC681517 LOC687048 Mdh1 Mep1a mt-Co1 Pabpc4 Pcbd1 Pigr Plau Ppp1cc Psap Rpl6 Rpl7a Rpl9 Rplp0 Scd Sdc4 Sdha Slc22a1 Slc22a6 Slc27a2 Slc34a1 Slc3a1
Naglt1 Slc22a18 Tmbim6 Ubb Ubc Zfp36

Down-regulated or lower (98):
Acly, Akr1b1, Apcs, Atp5f1d, Atp5f1e, Atp5mc2, Atp5po, C4b, Ca3, Cd74, Cfd, Cfl1, Churc1, Cidea, Clta, Clu, Col1a1, Col1a2, Col3a1, Cox8b, Csrp2, Cst3, Cstb, Cx3cl1, Dcn,
Dpp4, Dynlrb1, Elob, Fabp4, Fabp6, Gnai2, Gnas, Gstk1, Hbb-b1, Hnf1b, Hspb1, Id1, Id3, Ifitm3, Kcnk5, Klk1, Lgals1, Lipe, Rps2-ps44, Hbbl1, LOC100361879, Rps18l5, LOC100363434, Hba-a3, LOC688090,
Cox6b1, Mgp, Mgst3, mt-Co2, mt-Cytb, mt-Nd2, mt-Nd5, Mt1a, Mt2, Ndufab1, Pdyn, Ppard, Ppia, Psmb2, Psme1, Ptms, Rara, Rgn, Rpl11, Rpl19, Rpl23, Rpl24, Rpl27a, Rpl35, Rpl5,
Rps12, Rps14, Rps15, Rps21, Rps26, Rpsa, RT1-Da, S100a4, Scd, Sncg, Snrnp70, Sod1, Sparc, Spp2, Tff3, Thrsp, Tmsb10, Tmsb4x, Tsc22d1, Tuba1b, Txn2, Ucp1, Ucp2
